Silenced gene: EIF3G
Species: Homo sapiens
Database: CM4AI KOLF21J CRISPRi Gene Perturbation Atlas, Harmonizome

Up-regulated genes (351):
ABHD13, ABHD15, ABHD4, ACADS, ACADVL, ACAP3, ACP2, ACSS1, ACTRT3, ADAM11, ADAMTS4, ADCY10, ADO, ALG10, ALKAL2, AMIGO2, ANKDD1B, ANKRD13B, ANKRD44, APCDD1, APEX2, APOB, APOBEC3B, ARHGAP6, ARHGAP9,
ARMH1, ASMT, ATP12A, ATXN7L2, BAZ2A, BCS1L, BLOC1S3, C12orf60, C19orf84, C1orf105, C1orf198, C1QTNF4, C2CD2L, C2CD4D, C2orf80, C3orf18, C4orf50, C4orf51, C7orf78, C9orf43, CACNG5, CACNG6, CALR3, CAMK1, CASS4,
CATSPERE, CAVIN3, CCDC13, CCDC15, CCDC7, CCDC9, CDH17, CDH4, CDH7, CDHR2, CDK12, CDKL2, CDO1, CFAP43, CHL1, CHPF2, CHRNA3, CLCF1, CNBD2, CNR1, CNRIP1, COL16A1, COL20A1, COL28A1, COQ6,
CRELD1, CRMP1, CRTC3, CRYL1, CTSB, CYREN, DEPTOR, DLL3, DNAAF11, DNAAF19, DNAH1, DNAH17, DNAH7, DNAI1, DNAI3, DNPEP, DOCK10, DRC3, DRICH1, DSG4, DUS3L, DUSP10, DUSP23, DUSP26, EAF2,
EFCAB5, EFNA1, ENTPD6, EOLA1, FAM107A, FAM151B, FAM167B, FAM240C, FAM43A, FASTK, FBXO31, FBXO4, FBXW10B, FDXACB1, FKBP8, FLRT3, FOXL2NB, FRMPD1, FRRS1L, FUT8, G0S2, GALNT9, GAP43, GAS1, GFRA2,
GFRA3, GIP, GLIPR1L1, GLP1R, GNRHR, GOLGA6A, GRAMD1C, GRIK3, GRK5, H2AC15, H2AC4, H2BC6, HCFC2, HEPHL1, HFE, HHEX, HLA-DRB1, HMG20B, HNMT, HSPA6, HTRA1, HYKK, ID2, IFFO1, IFT80,
IGF2, IL15, IMPG2, INPP5F, INSM1, INTS10, INTS6, IPO13, IQCC, IRX4, JAGN1, JAML, KANSL1, KBTBD4, KCNH3, KCNJ8, KCNN4, KCTD11, KHK, KHNYN, KIF6, KIFAP3, KLHDC10, LCTL, LDOC1,
LEAP2, LGALS12, LIN7B, LOC107986837, LRG1, LRRC36, LRRN3, LTBR, MALRD1, MAN2A2, MAX, MBD1, MBD4, MBLAC1, MEAK7, MELTF, METTL18, MIEN1, MITF, MKX, MLPH, MMP12, MTCL2, MYB, MYCT1,
MYO1D, MYO1H, MYO5B, MYT1L, NANOS1, NBPF10, NDST4, NEURL1, NFKBID, NOMO2, NOS1, NPIPA7, NPIPB7, NR2C1, NT5C3A, NTMT2, OPA1, OPLAH, OR1F1, PABPC1L2B, PARL, PBLD, PDE2A, PDE6G, PGBD4,
PHLPP2, PI15, PIANP, PIDD1, PILRB, PKHD1, PLAC1, PLEKHM1, PLLP, PLPPR2, PLVAP, PP2D1, PPP1R13L, PRKAR1A, PROB1, PROX1, PROZ, PRR19, PTGER2, PVALEF, PWWP3B, PYROXD2, RAB40B, RABGGTA, RASD2,
REDIC1, RET, RHPN1, RLF, RNF103, RNF112, RNF128, RNF207, RNPEPL1, RSPH10B, RUFY3, RUNDC3B, SCAF4, SCAI, SCN2A, SCRN2, SDR42E2, SEMA3D, SHC2, SHISA6, SIAE, SIRT2, SLC12A5, SLC12A8, SLC16A13,
SLC2A8, SLC35D3, SLC3A1, SLC4A3, SLC52A1, SLC6A11, SLC6A13, SMPD3, SNAPC2, SNRNP200, SORD, SP8, SPHKAP, SPON2, SRBD1, SRL, SRRM5, STAG3, SULT2B1, SYN2, SYP, SYTL4, TAS2R20, TAS2R30, TAS2R31,
TBC1D30, TCEAL1, TEP1, TFAP2C, TFCP2, THAP6, TIMP4, TMEM151B, TMEM169, TMEM175, TMEM217, TMEM229B, TNFSF13, TNFSF13B, TNFSF4, TRABD2A, TRAIP, TREH, TRIM21, TRPM6, TSC22D4, TSHZ1, TUBB1, TWIST2, UBE3A,
UPK1B, VAPB, VDR, VPS11, WDFY3, WDR31, WDR88, WDR91, WFS1, WRN, WSCD1, YAF2, ZBTB12, ZCWPW2, ZIM3, ZNF134, ZNF200, ZNF230, ZNF324, ZNF404, ZNF469, ZNF630, ZNF658, ZNF688, ZNF764,
ZNF841
